Gene set: LJP005 BT20 24H-SAR-245408-10
Species: Homo sapiens
Database: Enrichr library LINCS L1000 Chem Pert
Set type: genes differentially expressed after treatment with a drug or compound
Resource: https://clue.io/

Up-regulated or higher (65):
EIF4EBP1, HOMER2, GHR, PSAT1, PMAIP1, RSL24D1, CEBPG, DDIT4, PYCR1, TRIB3, YARS1, SHMT2, ASNS, MAP2K5, VEGFA, PDLIM5, IGFBP1, H1-0, CARS1, FGFR2, NFIL3, COG5, GDF15, NUPR1, MARS1,
SLC38A2, HERPUD1, SLC38A1, GADD45A, MFAP5, DUSP5, XPOT, SARS1, ECHDC2, NIBAN1, RAP1GAP2, SLC7A11, PAWR, DDIT3, RCAN1, AUTS2, MTHFD2, CALB1, CSTA, MAGED2, SNCA, ATF4, PSPH, EGFR, XBP1,
AARS1, TPD52L1, CHAC1, KRT15, FHL1, SLC3A2, PCK2, EPRS1, STC2, HBB, PJA2, GARS1, CBS, FOSL1, CTH

Down-regulated or lower (49):
- GPRC5A (G protein-coupled receptor class C group 5 member A)
- PPIF (peptidylprolyl isomerase F)
- EBP (EBP cholestenol delta-isomerase)
- BST2 (bone marrow stromal cell antigen 2)
- LAPTM4B (lysosomal protein transmembrane 4 beta)
- FLRT2 (fibronectin leucine rich transmembrane protein 2)
- KIF20A (kinesin family member 20A)
- LGALS3BP (galectin 3 binding protein)
- OLFM1 (olfactomedin 1)
- CCNE2 (cyclin E2)
- NR2F1 (nuclear receptor subfamily 2 group F member 1)
- HSPA1A (heat shock protein family A (Hsp70) member 1A)
- JUN (Jun proto-oncogene, AP-1 transcription factor subunit)
- IGSF3 (immunoglobulin superfamily member 3)
- PRKCD (protein kinase C delta)
- TFAP2B (transcription factor AP-2 beta)
- CLU (clusterin)
- BAMBI (BMP and activin membrane bound inhibitor)
- TNC (tenascin C)
- ZMIZ1 (zinc finger MIZ-type containing 1)
- CXCL13 (C-X-C motif chemokine ligand 13)
- IFIT1 (interferon induced protein with tetratricopeptide repeats 1)
- SELL (selectin L)
- SLC5A6 (solute carrier family 5 member 6)
- EFEMP1 (EGF-like fibulin extracellular matrix protein 1)
- ACSL5 (acyl-CoA synthetase long chain family member 5)
- HSPA8 (heat shock protein family A (Hsp70) member 8)
- PCDH7 (protocadherin 7)
- POLR2L (RNA polymerase II, I and III subunit L)
- S100A7 (S100 calcium binding protein A7)
- IDI1 (isopentenyl-diphosphate delta isomerase 1)
- RRM2 (ribonucleotide reductase regulatory subunit M2)
- CCL19 (C-C motif chemokine ligand 19)
- PDIA3 (protein disulfide isomerase family A member 3)
- MAOB (monoamine oxidase B)
- IFI44 (interferon induced protein 44)
- CDC25A (cell division cycle 25A)
- EPB41L3 (erythrocyte membrane protein band 4.1 like 3)
- DBI (diazepam binding inhibitor, acyl-CoA binding protein)
- MARCKSL1 (MARCKS like 1)
- LIMCH1 (LIM and calponin homology domains 1)
- LTF (lactotransferrin)
- TMEM97 (transmembrane protein 97)
- SPR (sepiapterin reductase)
- SERPINA1 (serpin family A member 1)
- CLIC5 (CLIC family member 5)
- HSPA4 (heat shock protein family A (Hsp70) member 4)
- TRIM14 (tripartite motif containing 14)
- PRDX1 (peroxiredoxin 1)
